Organism: Homo sapiens
Source: Harmonizome dataset CMAP Signatures of Differentially Expressed Genes for Small Molecules
Set type: small molecule perturbation
Association: gene-small molecule associations by differential expression of gene following small molecule perturbation
Measurement: gene expression by microarray

Increased expression (98):
DDIT3, CNPPD1, GNL3L, WEE1, RABGAP1, KLF6, GBP2, RABEP2, HMOX1, DUSP1, NUPR1, CYP2C9, BIN1, CFLAR, CLDN1, RGS14, DDIT4, CCN1, INHBE, ZNF652, HOXB5, JUN, ATP6V1C1, LZTR1, VLDLR,
ZNF862, SPRY2, AKR1C1, CASP2, PIM1, AKR1C3, PMAIP1, SLC7A11, LOXL2, IFIT5, KDM8, ACTG2, CNTN1, MYL10, OSGIN1, DUSP10, MED6, ABCC3, ANXA1, KLF3, MAFG, GADD45A, TRIM16, RNF39, CTBS,
FLCN, GLIPR1, PTGER4, MBNL2, VEGFA, TUFT1, MAFF, CYRIB, RBFA, SERPINE1, NPC1, STYK1, SNHG14, TMEM63A, GPRIN2, CDK20, NEAT1, PPP1R15A, CCN2, MDM2, RGS20, ATF7IP, PRKDC, ZNF484, TXNIP,
TRIB3, GPR87, PLCD1, AKR1C2, DUSP5, GBP1, TUBA3C, OSER1, EGR1, KLHL24, SQSTM1, FSCN1, IDS, CHAC1, GUSBP3, LMO2, PPM1A, AREG, N4BP2L2, ATF3, SWAP70, CHST5, FOXO1

Decreased expression (99):
- USP18 (ubiquitin specific peptidase 18)
- TENT5C (terminal nucleotidyltransferase 5C)
- CHKB (choline kinase beta)
- DCAF13 (DDB1 and CUL4 associated factor 13)
- OLFML3 (olfactomedin like 3)
- DENND4A (DENN domain containing 4A)
- ZBTB22 (zinc finger and BTB domain containing 22)
- CEMIP (cell migration inducing hyaluronidase 1)
- CWC25 (CWC25 spliceosome associated protein)
- IRX4 (iroquois homeobox 4)
- BMP4 (bone morphogenetic protein 4)
- NBEAL2 (neurobeachin like 2)
- RPUSD2 (RNA pseudouridine synthase domain containing 2)
- ACVR2B (activin A receptor type 2B)
- CDC25A (cell division cycle 25A)
- CYP1A1 (cytochrome P450 family 1 subfamily A member 1)
- HTR1E (5-hydroxytryptamine receptor 1E)
- MRM1 (mitochondrial rRNA methyltransferase 1)
- SGCG (sarcoglycan gamma)
- UGGT2 (UDP-glucose glycoprotein glucosyltransferase 2)
- TRAIP (TRAF interacting protein)
- ARL4A (ARF like GTPase 4A)
- ARMCX5 (armadillo repeat containing X-linked 5)
- IFI35 (interferon induced protein 35)
- GFOD1 (Gfo/Idh/MocA-like oxidoreductase domain containing 1)
- TBX19 (T-box transcription factor 19)
- ZFC3H1 (zinc finger C3H1-type containing)
- GNB1L (G protein subunit beta 1 like)
- RAB30 (RAB30, member RAS oncogene family)
- CCNO (cyclin O)
- TNS2 (tensin 2)
- BCL11B (BCL11 transcription factor B)
- PIK3C2B (phosphatidylinositol-4-phosphate 3-kinase catalytic subunit type 2 beta)
- SUV39H1 (SUV39H1 histone lysine methyltransferase)
- IRX5 (iroquois homeobox 5)
- ZNF552 (zinc finger protein 552)
- C1orf159 (chromosome 1 open reading frame 159)
- COL9A2 (collagen type IX alpha 2 chain)
- PLD2 (phospholipase D2)
- NUP62CL (nucleoporin 62 C-terminal like)
- RFNG (RFNG O-fucosylpeptide 3-beta-N-acetylglucosaminyltransferase)
- STK11 (serine/threonine kinase 11)
- TH (tyrosine hydroxylase)
- WDR62 (WD repeat domain 62)
- CTNNBIP1 (catenin beta interacting protein 1)
- TUBG2 (tubulin gamma 2)
- BMP5 (bone morphogenetic protein 5)
- CALCOCO1 (calcium binding and coiled-coil domain 1)
- LRRC20 (leucine rich repeat containing 20)
- ZNF205 (zinc finger protein 205)
- HSPA2 (heat shock protein family A (Hsp70) member 2)
- MAP3K6 (mitogen-activated protein kinase kinase kinase 6)
- DVL1 (dishevelled segment polarity protein 1)
- KCNN4 (potassium calcium-activated channel subfamily N member 4)
- KPNA4 (karyopherin subunit alpha 4)
- GATA4 (GATA binding protein 4)
- C9orf40 (chromosome 9 open reading frame 40)
- EPB41L5 (erythrocyte membrane protein band 4.1 like 5)
- CHML (CHM like Rab escort protein)
- GIT1 (GIT ArfGAP 1)
- WDR4 (WDR4 tRNA N7-guanosine methyltransferase non-catalytic subunit)
- B4GALT2 (beta-1,4-galactosyltransferase 2)
- KIAA0319L (KIAA0319 like)
- AKAP12 (A-kinase anchoring protein 12)
- CRYBB2P1 (crystallin beta B2 pseudogene 1)
- SNHG3 (small nucleolar RNA host gene 3)
- ADGRA3 (adhesion G protein-coupled receptor A3)
- PLCXD1 (phosphatidylinositol specific phospholipase C X domain containing 1)
- HOXC6 (homeobox C6)
- VASH2 (vasohibin 2)
- ZMYM3 (zinc finger MYM-type containing 3)
- CDKN2C (cyclin dependent kinase inhibitor 2C)
- CHPF (chondroitin polymerizing factor)
- FRS2 (fibroblast growth factor receptor substrate 2)
- IL17RB (interleukin 17 receptor B)
- MAP3K20 (mitogen-activated protein kinase kinase kinase 20)
- CA5BP1 (carbonic anhydrase 5B pseudogene 1)
- VWA1 (von Willebrand factor A domain containing 1)
- RNF126P1 (ring finger protein 126 pseudogene 1)
- SGK1 (serum/glucocorticoid regulated kinase 1)
- PRR4 (proline rich 4)
- PEX11A (peroxisomal biogenesis factor 11 alpha)
- ATXN2 (ataxin 2)
- POLR1G (RNA polymerase I subunit G)
- INPP5J (inositol polyphosphate-5-phosphatase J)
- CEP170B (centrosomal protein 170B)
- WLS (Wnt ligand secretion mediator)
- LNPEP (leucyl and cystinyl aminopeptidase)
- ACSL4 (acyl-CoA synthetase long chain family member 4)
- ARHGEF17 (Rho guanine nucleotide exchange factor 17)
- DNMT3A (DNA methyltransferase 3 alpha)
- ARC (activity regulated cytoskeleton associated protein)
- NMU (neuromedin U)
- TOPORS (TOP1 binding arginine/serine rich protein, E3 ubiquitin ligase)
- ZDHHC14 (zDHHC palmitoyltransferase 14)
- EXTL3 (exostosin like glycosyltransferase 3)
- PKD2 (polycystin 2, transient receptor potential cation channel)
- GCHFR (GTP cyclohydrolase I feedback regulator)
- MFAP2 (microfibril associated protein 2)

Gene list: nifuroxazide-2850
